Gene list: Mechanistic Neuropathic Modalities Correlating GSE102721 1
Species: Mus musculus
Database: Enrichr library RNAseq Automatic GEO Signatures Mouse
Study: GSE102721
Set type: genes differentially expressed between conditions of a GEO RNA-seq study

Up-regulated or higher (250):
Trim23, Cxxc4, Dscam, Kndc1, AF529169, L3mbtl1, Fam13a, Chil5, Dnajc6, Ca10, Chrna6, D130043K22Rik, Herc3, Tspan2, Ankrd34c, Cpne3, Map7, Rab27b, B3galt1, Zfp804a, Cdh11, Prmt8, Frrs1l, Slitrk3, Lcorl,
Wipf3, Popdc1, Ptprm, Ccdc141, Lmln, Galm, Cdh12, Ncald, Onecut1, Magi3, Kcnh7, Atp2b3, Gprc5b, Pcdh11x, Abcd2, Magi1, P2ry1, Ntng1, Ano3, Gpr155, Mgat4a, Ckap5, Plcd4, Runx1, Lgi3,
Extl2, Cntn4, St6galnac3, Kcnd3, Trib2, Trpc4, Smarca1, Bche, Cdh18, Bambi, Cobl, Mtus1, Oprl1, F2r, Erich3, Chrm2, Epyc, Clgn, Klhl11, Gabrb2, Mrgprb5, Kcnb2, Esrrg, Cnnm1, Tafa2,
Epha6, Mrgprb4, Trpc3, Pnma8c, Acbd5, Gm18609, Trpm8, Sord, Inpp5j, Hycc2, Flrt1, Cgnl1, Kcnmb1, Etv1, Galr1, Prkca, Kcnk1, Kif26b, Sv2b, 1700066M21Rik, Gm7452, Agtr1b, Wdr13, Cntn6, Rnf112,
Lcp1, Rnf144a, Gria2, Phf24, Vwc2l, Sgo2a, Jph3, Oxr1, Kcnc3, Fry, Paqr5, Mef2c, Fgd1, Frmpd4, Shisal1, Ogfrl1, Kcnj3, Hs6st2, Gprin3, Mrgprd, Plcxd3, Kifc2, Kcna4, Prkacb, Rgs6,
Ptgfr, Rcan2, Hecw1, Bcl11b, Dnah6, Pnma2, Atpaf1, Htr4, Cpne4, Cpeb3, Pde11a, Lama3, Scrt1, AI593442, Oprd1, Sgpp2, Gprasp1, Galnt5, Creg2, Mycbpap, Gabrg2, Slco5a1, Prkar2b, Tppp, Mctp1,
Wdr17, Elovl6, Vstm2b, Atr, Kcnip1, Dpp10, Asph, Eml1, Pnpla3, Kcnv1, Exoc1l, Nrg1, Gria4, Rimkla, Cntnap5a, Galnt14, Coro6, Ar, Gabra1, Pcdh7, St6gal2, Lrrn1, Gm28299, Csrnp3, Bmpr1b,
Nr3c2, Scn4b, Ndst4, Zscan29, Dipk2a, Acp3, Rassf5, Nxt2, Rnf182, Slitrk4, Cdh8, Scn1a, Cntn1, Nwd2, Ccdc74a, Grik1, Tmem255a, Hcrtr2, Usp25, Plcb3, Fstl5, Chrna7, Satb1, Mme, Rasgrp1,
Dock3, Zmat4, Tnfaip8l3, Rnf157, Mcf2, Nfic, Prokr1, Lhfpl4, Evi5, Hip1, Kcnd2, Cd55, Trmt9b, Hgf, Crbn, Lrguk, Nat8l, Slc36a1, Dgki, Eva1c, Rtn4rl1, Cadm2, Myo1e, Ankrd29, Zfp365,
Serpini1, Slc35f4, Aox1, Amigo3, Gm29036, Kcna2, Rph3a, Asah2, Nedd4l, Heatr5a, Spock3, Kcnb1, Tenm1, Lurap1l, Ankrd26, Mdfic2, Fgf12, Prlr, Syngr1, Parm1, Smad9, Dgkg, Glrb, Pls1, Ighg2c

Down-regulated or lower (250):
1700025G04Rik, 3110053B16Rik, 5730507C01Rik, A630023A22Rik, Abca1, Acvr1, Adam19, Adam8, Adamts1, Adarb1, Adcyap1, Adgrd1, AIM1, Aldh1l1, Ankrd45, Anks1b, Ano6, Antxrl, Anxa8, Arhgap42, Arrb1, Atf3, Azin1, Azin2, Bach1,
BC035947, Bhlhe41, C2cd2, C3, C4b, Cacna2d1, Camk1, Cars1, Ccdc121rt2, Cckbr, Cd200, Cd44, Cdkn1a, Cers6, Chl1, Clic4, Coil, Crem, Csf1, Cttn, Cttnbp2, Cyp1b1, Cyp4b1, Ddias, Dot1l,
Dtnbp1, Ecel1, Ehd4, Elavl3, Ell2, Elmod1, Epb41l4a, Erc2, Esyt1, Ets2, Exoc6b, F13a1, Fads3, Fam111a, Fam124a, Fam53c, Fasn, Fgf3, Flna, Flnc, Flrt3, Fosl2, Fst, Fyb1, Gadd45a,
Gadd45g, Galnt6, Gap43, Gfra1, Gm10330, Gm11860, Gm16867, Gm17976, Gm34583, Gm3973, Gm5784, Gm9285, Gnpda2, Gpr151, Gpr153, H1f2, Hr, Hsd17b7, Ifrd1, Igfbp3, Igsf9b, Il13ra1, Il17ra, Il1r1, Il4ra,
Inhbb, Irak3, Irs2, Itga7, Itgb1, Jun, Klf6, Kpna2, Ktn1, Lama5, Lgals3, Lmo7, Maco1, Map7d1, Mapk14, Mapk6, Mapkbp1, Mcoln2, Micall1, Mims2, Mmp16, Mrgpra6, Mtss1, Mtus2, Mvp,
Myadm, Myo10, Myo9b, Nav2, Ndst1, Nfil3, Niban2, Nkain1, Nrip1, Odc1, Otud7b, P2rx3, Pappa, Pappa2, Pcnx1, Pde1c, Pde7a, Pdlim1, Pfkfb3, Pfkfb4, Pigf, Pgm1, Phactr4, Phlda1, Pkib,
Plat, Plcd1, Plekho2, Plin2, Plppr4, Plxna4, Podxl, Pou2f1, Ppp4r1, Prag1, Prdm9, Pros1, Prss12, Ptp4a1, Ptpn1, Ptpn23, Ptpro, Pvr, Rab11fip5, Rasgrf2, Rcc1, Rhoq, Riok3, Rnase4, Rnf122,
Rnf19b, Rras2, Runx2, S100a11, Satb2, Sbno2, Schip1, Scpep1, Sdc1, Sectm1b, Sel1l3, Selenon, Sema4f, Sema6a, Serpinb1a, Sez6l, Shisal2a, Slc14a1, Slc1a4, Slc22a23, Slc25a24, Slc2a1, Slc37a1, Slc38a1, Slc4a8,
Slc6a19, Slfn10, Smad1, Smim3, Socs2, Xdh, Sox11, Spata13, Speer1e, Speer1f, Speer1h, Sprr2a2, Srrm4, Srxn1, Stac, Star, Stat5a, Stil, Stmn4, Syne2, Syt4, Tecta, Tes, Tet3, Tgif1,
Tifa, Tln1, Tmem278, Tmem43, Tmem63c, Tmt1a3, Tmtc4, Tnfrsf1b, Tnik, Tpd52l2, Tpm4, Trib3, Tuba1c, Uck2, Ugdh, Vash2, Vgf, Yipf2, Zeb1, Zfp125, Zfp367, Zfp655, Zfp664, Zhx2, Zmym3
